# Ribosome Gene Module From Mouse Brain PMID20616000

Organism: Homo sapiens
Source: Enrichr library HDSigDB Human 2021
Set type: gene signatures collected for Huntington's disease research
Resource: https://www.hdinhd.org/

Genes (133):
- ABRACL (ABRA C-terminal like)
- ACOT13 (acyl-CoA thioesterase 13)
- ACYP2 (acylphosphatase 2)
- ATP5F1C (ATP synthase F1 subunit gamma)
- ATP5IF1 (ATP synthase inhibitory factor subunit 1)
- BAG1 (BAG cochaperone 1)
- BTF3 (basic transcription factor 3)
- CAVIN3 (caveolae associated protein 3)
- CCT4 (chaperonin containing TCP1 subunit 4)
- CCT5 (chaperonin containing TCP1 subunit 5)
- CCT7 (chaperonin containing TCP1 subunit 7)
- CD302 (CD302 molecule)
- CEBPZOS (CEBPZ opposite strand)
- CETN2 (centrin 2)
- CFDP1 (chromatin remodeling protein CFDP1)
- CHMP2A (charged multivesicular body protein 2A)
- CIAO2A (cytosolic iron-sulfur assembly component 2A)
- CNPY2 (canopy FGF signaling regulator 2)
- COA6 (cytochrome c oxidase assembly factor 6)
- COMMD6 (COMM domain containing 6)
- COPRS (coordinator of PRMT5 and differentiation stimulator)
- COX16 (cytochrome c oxidase assembly factor COX16)
- COX17 (cytochrome c oxidase copper chaperone COX17)
- COX6C (cytochrome c oxidase subunit 6C)
- COX7B (cytochrome c oxidase subunit 7B)
- CWC15 (CWC15 spliceosome associated protein)
- DHX9 (DExH-box helicase 9)
- DPM1 (dolichyl-phosphate mannosyltransferase subunit 1, catalytic)
- EBNA1BP2 (EBNA1 binding protein 2)
- EMG1 (EMG1 N1-specific pseudouridine methyltransferase)
- ESD (esterase D)
- FAM162A (family with sequence similarity 162 member A)
- FARSB (phenylalanyl-tRNA synthetase subunit beta)
- GAS5 (growth arrest specific 5)
- GGCT (gamma-glutamylcyclotransferase)
- GNG11 (G protein subunit gamma 11)
- H2BC10 (H2B clustered histone 10)
- H2BC11 (H2B clustered histone 11)
- H2BC21 (H2B clustered histone 21)
- H2BC4 (H2B clustered histone 4)
- H2BC5 (H2B clustered histone 5)
- H2BC6 (H2B clustered histone 6)
- H2BC7 (H2B clustered histone 7)
- H2BC8 (H2B clustered histone 8)
- HARS1 (histidyl-tRNA synthetase 1)
- HAX1 (HCLS1 associated protein X-1)
- HINT1 (histidine triad nucleotide binding protein 1)
- HSPE1 (heat shock protein family E (Hsp10) member 1)
- HYPK (huntingtin interacting protein K)
- IFT25 (intraflagellar transport 25)
- IMMP1L (inner mitochondrial membrane peptidase subunit 1)
- LSM8 (LSM8 homolog, U6 small nuclear RNA associated)
- MAGOH (mago homolog, exon junction complex subunit)
- MCEE (methylmalonyl-CoA epimerase)
- MPC2 (mitochondrial pyruvate carrier 2)
- MRPL13 (mitochondrial ribosomal protein L13)
- MRPL17 (mitochondrial ribosomal protein L17)
- MRPL20 (mitochondrial ribosomal protein L20)
- MRPL21 (mitochondrial ribosomal protein L21)
- MRPL24 (mitochondrial ribosomal protein L24)
- MRPL27 (mitochondrial ribosomal protein L27)
- MRPL35 (mitochondrial ribosomal protein L35)
- MRPL36 (mitochondrial ribosomal protein L36)
- MRPL39 (mitochondrial ribosomal protein L39)
- MRPL44 (mitochondrial ribosomal protein L44)
- MRPL46 (mitochondrial ribosomal protein L46)
- MRPS12 (mitochondrial ribosomal protein S12)
- MRPS14 (mitochondrial ribosomal protein S14)
- MRPS25 (mitochondrial ribosomal protein S25)
- MRPS33 (mitochondrial ribosomal protein S33)
- MTX2 (metaxin 2)
- NACA (nascent polypeptide associated complex subunit alpha)
- NDUFA2 (NADH:ubiquinone oxidoreductase subunit A2)
- NDUFA6 (NADH:ubiquinone oxidoreductase subunit A6)
- NDUFB3 (NADH:ubiquinone oxidoreductase subunit B3)
- NDUFB9 (NADH:ubiquinone oxidoreductase subunit B9)
- NDUFS4 (NADH:ubiquinone oxidoreductase subunit S4)
- NDUFS5 (NADH:ubiquinone oxidoreductase subunit S5)
- NDUFV2 (NADH:ubiquinone oxidoreductase core subunit V2)
- NGDN (neuroguidin)
- NSMCE4A (NSE4A component of SMC5/6 complex)
- OSTC (oligosaccharyltransferase complex non-catalytic subunit)
- PAK1IP1 (PAK1 interacting protein 1)
- PDCD2 (programmed cell death 2)
- PDCD5 (programmed cell death 5)
- POLR1H (RNA polymerase I subunit H)
- PSMA2 (proteasome 20S subunit alpha 2)
- PSMA6 (proteasome 20S subunit alpha 6)
- PSMB4 (proteasome 20S subunit beta 4)
- PSMC2 (proteasome 26S subunit, ATPase 2)
- PSMD14 (proteasome 26S subunit, non-ATPase 14)
- PSMD6 (proteasome 26S subunit, non-ATPase 6)
- REXO2 (RNA exonuclease 2)
- RNF7 (ring finger protein 7)
- RPL13A (ribosomal protein L13a)
- RPL24 (ribosomal protein L24)
- RPL37 (ribosomal protein L37)
- RPL7 (ribosomal protein L7)
- RPL7A (ribosomal protein L7a)
- RPL8 (ribosomal protein L8)
- RPS11 (ribosomal protein S11)
- RPS15A (ribosomal protein S15a)
- RPS19 (ribosomal protein S19)
- RPS26 (ribosomal protein S26)
- RPS26P11 (ribosomal protein S26 pseudogene 11)
- RPS5 (ribosomal protein S5)
- RTRAF (RNA transcription, translation and transport factor)
- SEC11A (SEC11 homolog A, signal peptidase complex subunit)
- SERPINB6 (serpin family B member 6)
- SF3B6 (splicing factor 3b subunit 6)
- SLC30A3 (solute carrier family 30 member 3)
- SLIRP (SRA stem-loop interacting RNA binding protein)
- SMIM26 (small integral membrane protein 26)
- SNHG6 (small nucleolar RNA host gene 6)
- SNRPD1 (small nuclear ribonucleoprotein D1 polypeptide)
- SNRPE (small nuclear ribonucleoprotein polypeptide E)
- SOD2 (superoxide dismutase 2)
- SRA1 (steroid receptor RNA activator 1)
- SRP14 (signal recognition particle 14)
- SSBP1 (single stranded DNA binding protein 1)
- SSU72 (SSU72 homolog, RNA polymerase II CTD phosphatase)
- SUGT1 (SGT1 assembly cochaperone of MIS12 kinetochore complex)
- TBCA (tubulin folding cofactor A)
- TBCB (tubulin folding cofactor B)
- TCEAL9 (transcription elongation factor A like 9)
- TM2D3 (TM2 domain containing 3)
- TMED3 (transmembrane p24 trafficking protein 3)
- TMEM126A (transmembrane protein 126A)
- TMEM167A (transmembrane protein 167A)
- TOMM7 (translocase of outer mitochondrial membrane 7)
- TXNDC17 (thioredoxin domain containing 17)
- VDAC3 (voltage dependent anion channel 3)
- VTI1B (vesicle transport through interaction with t-SNAREs 1B)

Study: PMID:20616000
